Organism: Homo sapiens
Source: Enrichr library LINCS L1000 Chem Pert
Set type: genes differentially expressed after treatment with a drug or compound
Resource: https://clue.io/

Up-regulated or higher (156):
ABCA5, ACAP1, ADCYAP1, AKIRIN2-AS1, AMDHD2, ANGPT2, ANGPTL2, ANKRA2, ANKRD10, ANXA4, APOO, AQP1, ARHGAP28, ASB4, ATP2B1, ATXN10, BAHCC1, BBX, BCKDK, BCL10, BRCC3, BTD, C1QA, CA14, CACNA1C,
CACNA1D, CACNA2D2, CALU, CASP10, CCDC6, CCL25, CCNC, CCND2, CD44, CD59, CD99, CDC5L, CDH15, CDKN2A, CENPF, CEP104, CFH, CILP, CKB, CLDN7, CLN8, CLTB, CMC2, CNTNAP2, COX7C,
CPA1, CPA2, CPB2, CPLX2, CRABP1, CRHR1, CSF3R, CTBP1, CXCL13, CYP46A1, CYP51A1, DCLRE1C, DDX28, DDX4, DHX40, DPM2, DPT, DR1, DSTN, DTNA, DYRK2, DYSF, ECH1, ECPAS, EGF,
EGFR, ELAC2, ELF5, EPHA2, EPS15, EPS8L1, ERBB3, ERBIN, EVL, EXT1, F8, FAM234B, FBXW10B, FGA, FGF5, FLJ42627, FOXF1, FRY, GCFC2, GLUL, GUCA1B, H2BC4, HAVCR1, HBB, HCFC2,
HCG4B, HGD, HIGD2A, HIRA, HNF4G, HNRNPA3, HOXD1, HTATSF1, INKA2, ITGB1, ITGB5, ITPR1, JUN, KAT6A, KCNK1, KIF20A, L1CAM, LDB3, LMCD1, LMO4, MAB21L1, MATR3, MPIG6B, NARS2, NUSAP1,
OSGIN1, OXSR1, PCGF2, PLSCR3, PNP, POU5F1P4, PRKAR1A, PSMA2, PSMA7, PWP1, RAD50, REG1CP, RNF19B, ROBO3, RPAIN, RPL23AP32, SLC35A1, SORBS3, SPATA2, SPR, SSBP2, ST8SIA3, SUB1, TAF1A, TKFC,
TLCD3A, UTP14A, VWA7, WASHC5, XPNPEP1, ZNF273

Down-regulated or lower (169):
AASDHPPT, ABCG1, ABHD6, ACAT1, ACTL7A, AFM, AKAP10, AKAP13, ALDH9A1, ALDOA, ALPK3, AMD1, ANK1, APOC4, ARNT, ARNT2, ARSD, ASGR2, ASMT, ASTN1, ATP2A3, ATP6V1D, ATP7A, ATP9A, BCL6,
BCLAF1, BID, BIRC3, BNC2, BRCA2, CALM3, CASP10, CCDC25, CCHCR1, CCL5, CD4, CD9, CDK9, CDY1, CENPC, CEP135, CEP97, CHD3, CLASP2, CLDN18, CLEC1B, CNOT4, COASY, COPB2, CPA4,
CPOX, CREBBP, CRY1, CRYBB1, CTNNA1, CTSD, CUL1, CYLD, CYP2C9, CYP2W1, DBP, DICER1, DNAJB2, DST, EFCAB14, EIF3H, ELAVL1, EML3, EMP1, ESYT1, ETAA1, EVA1B, FAM135A, FBXO11, FBXO2,
FCGR2C, FHL1, FIS1, FLJ11292, FMO6P, FN1, FNDC3B, FOXG1, FPR1, FXR1, FXR2, FZR1, GABPB1-IT1, GALR3, GAS2L1, GFPT1, GLOD4, GNB1, GNRHR, GPR161, GPR3, GRB14, GRN, GUF1, GUK1,
H2BC8, HADHA, HAND2, HDAC2, HFE, HLA-DRB6, HMMR, IDH2, IDH3A, IFT122, IL12A, IL17RC, IL6ST, ILF2, IPO13, IQGAP1, ITCH, ITSN2, KCNH6, KCNJ13, KERA, KIT, LBR, LHX1, LRRC41,
MAP4K4, MEAK7, MEST, MNAT1, MOG, MSH6, NALF2, NAV2, NOC2L, NPEPL1, NR4A3, NRAS, NUP210, OXA1L, OXSM, P2RY13, P2RY2, PAICS, PIN1, POP4, PPP1R14B, PSMG1, PYGL, RAB11B, RAI14,
REEP4, RPA1, RPAP1, RREB1, SCARB1, SINHCAF, SKIC8, SLF2, ST3GAL5, STXBP2, TADA3, TAT, TIAM1, TIMCC, TMEM109, TMEM258, TRAPPC6A, UBE3B, VCAN

Set: CPC015 MCF7 24H-ouabain-10.0
